Set: PIK3C2A
Species: Homo sapiens
Database: Harmonizome dataset CM4AI KOLF21J CRISPRi Gene Perturbation Atlas
Description: phosphatidylinositol-4-phosphate 3-kinase, catalytic subunit type 2 alpha. The protein encoded by this gene belongs to the phosphoinositide 3-kinase (PI3K) family. PI3-kinases play roles in signaling pathways involved in cell proliferation, oncogenic transformation, cell survival, cell migration, and intracellular protein trafficking. This protein contains a lipid kinase catalytic domain as well as a C-terminal C2 domain, a characteristic of class II PI3-kinases. C2 domains act as calcium-dependent phospholipid binding motifs that mediate translocation of proteins to membranes, and may also mediate protein-protein interactions. The PI3-kinase activity of this protein is not sensitive to nanomolar levels of the inhibitor wortmanin. This protein was shown to be able to be activated by insulin and may be involved in integrin-dependent signaling. [provided by RefSeq, Jul 2008] (NCBI Entrez Gene Database, 5286)
Set type: gene perturbation
Association: gene-gene perturbation associations by differential expression of gene A following perturbation of gene B
Measurement: gene expression by RNA-seq

Increased expression (287):
WSCD2, LRRC72, TEX12, CD38, SLC22A1, C5orf46, BTK, CTSO, PAPOLB, EPPIN, CRHR1, SULT2A1, CPA6, DGAT2L6, MAMLD1, SNX31, PARP15, SERPINE3, VWC2L, DUSP9, MYOCOS, KCNA7, UBE2L5, FRS3, KMO,
P2RY8, EVI2A, DLEC1, TDRD9, TMEM217, MAPK11, ANKRD34A, KASH5, SERF1A, MYO16, ARHGEF15, PRELP, PCDHB4, PROKR1, UPK3A, LAPTM5, CYB561D1, EXO5, TNFRSF13B, AKR7L, GNLY, MUC1, PRSS48, CX3CL1, OR1A1,
CYP2E1, CELA3A, RAPSN, KEAP1, CDNF, SERPINE1, ADAD2, MYOM3, HCRTR2, C11orf86, ARHGEF10, TRPV6, BAAT, NOTUM, POPDC2, LRRC10B, SHCBP1L, ASB17, XCL2, HORMAD1, OSGIN1, RIMBP2, RASA4B, OLIG1, SIRPB2,
OR10A6, C8orf48, FRMD1, KCNJ4, TNS4, EXOC1L, MIOX, ZNF446, DYNLRB2, ARL14EPL, GATA6, PARVG, MS4A3, LRRN4CL, SPATA31G1, GDF9, PALLD, PRKRIP1, PLEK2, TMPRSS6, PHF12, FAM240A, NHERF4, SPMIP3, INSYN1,
TMEM238L, LY6L, CFAP299, GARIN6, METTL25B, GPRASP3, CIMIP2A, FYB1, ALX4, TIMD4, SAA4, ITK, MAGEB2, LTBP2, C5orf58, MAP1LC3C, IFIT2, PLEKHD1, LIPK, OR2A1, DPF3, FAM3D, P2RY6, TSSK6, TNFRSF18,
VSX2, TSPO2, GLIPR1L2, CCR3, CLSTN1, RASAL3, TBX3, SLC9A2, MIP, MYH13, OVOL3, S1PR5, TAB3, TMEM235, FER1L6, SFN, KLHL6, GRK1, BTNL9, C11orf96, ETNPPL, NANOGNB, SCML4, CAMK2B, CPA2,
CCDC27, DRD4, PCDHGA7, EFCAB3, RAD21L1, POTEF, CARNS1, SLC7A4, TRIM29, IER5L, RORC, MFSD6L, ZP2, OR2T12, STAB1, IGSF10, ARHGAP20, LMOD3, P2RY13, C1orf105, MYADML2, ERVV-2, PLA2G2A, GBX1, LRRN4,
SLC18A1, SNAP91, GALNTL5, OR52N4, CFP, ART4, HMGB4, RIBC1, ZNF596, ABCG8, LENEP, MESP2, SCNN1B, PLA2G12B, SIGLEC15, NTN5, PRSS33, ADGRD1, RGS8, SEL1L2, ITGAL, CTAGE1, SLC22A7, PTGS1, OR2H1,
LGALS4, ADRA1B, RTP1, NLRP1, TMC2, ANXA1, CLNK, PRR29, ITIH2, ALDH8A1, GSTT2, SPACA4, PRG2, RTN4RL1, ZNF648, MOGAT3, CD69, ANXA2R, CRX, RHAG, MEIKIN, TMEM86A, PTK6, ASAH2, MPL,
EPN3, TRPM1, BFSP2, TPRX1, PRDM13, TVP23B, POP1, R3HDM2, TBL1X, KCNH4, CEP295NL, TMEM81, FBLN5, STAC3, ZNF83, RASSF3, TRIM62, ADAMTSL1, ZDHHC11, NEO1, CSMD2, CYFIP1, EXOSC2, ERICH6, C7orf78,
NR1D1, KLC1, PPARD, CARD11, KMT2E, WNK3, MAP3K10, NR2C2AP, RREB1, NCOR2, KHDRBS3, BCLAF3, GRIK5, ZNF844, DENND11, CKAP2, FARP1, MCEE, NODAL, ZNF141, FSCN1, STAG1, ZSCAN26, C6orf120, ST3GAL5,
ALPK3, DHX57, VHL, UBR2, CINP, USP33, RNF19B, CLEC2L, IGSF3, ETS2, CPPED1, PRKD1

Decreased expression (142):
- CYP46A1 (cytochrome P450 family 46 subfamily A member 1)
- TMOD4 (tropomodulin 4)
- ABCC6 (ATP binding cassette subfamily C member 6)
- GCC1 (GRIP and coiled-coil domain containing 1)
- ANKRD31 (ankyrin repeat domain 31)
- SLC27A6 (solute carrier family 27 member 6)
- KPNA7 (karyopherin subunit alpha 7)
- CYP2J2 (cytochrome P450 family 2 subfamily J member 2)
- CHRND (cholinergic receptor nicotinic delta subunit)
- CHRNB2 (cholinergic receptor nicotinic beta 2 subunit)
- LRRC36 (leucine rich repeat containing 36)
- AGTR1 (angiotensin II receptor type 1)
- COL20A1 (collagen type XX alpha 1 chain)
- ZNF365 (zinc finger protein 365)
- POF1B (POF1B actin binding protein)
- TRPM3 (transient receptor potential cation channel subfamily M member 3)
- PGAM2 (phosphoglycerate mutase 2)
- NR4A3 (nuclear receptor subfamily 4 group A member 3)
- MDH1B (malate dehydrogenase 1B)
- TTLL9 (tubulin tyrosine ligase like 9)
- LBP (lipopolysaccharide binding protein)
- ACADL (acyl-CoA dehydrogenase long chain)
- IRX3 (iroquois homeobox 3)
- NME5 (NME/NM23 family member 5)
- ZFP36 (ZFP36 zinc finger CCCH-type)
- ITGB1BP2 (integrin subunit beta 1 binding protein 2)
- BTLA (B and T lymphocyte associated)
- GLRA1 (glycine receptor alpha 1)
- TRIM17 (tripartite motif containing 17)
- GRK7 (G protein-coupled receptor kinase 7)
- TALDO1 (transaldolase 1)
- ZGLP1 (zinc finger GATA like protein 1)
- SAMD14 (sterile alpha motif domain containing 14)
- BEST1 (bestrophin 1)
- IP6K3 (inositol hexakisphosphate kinase 3)
- INCA1 (inhibitor of CDK, cyclin A1 interacting protein 1)
- IGSF22 (immunoglobulin superfamily member 22)
- APLP2 (amyloid beta precursor like protein 2)
- CD200R1 (CD200 receptor 1)
- ARHGAP40 (Rho GTPase activating protein 40)
- FAM151A (family with sequence similarity 151 member A)
- LIF (LIF interleukin 6 family cytokine)
- CCDC170 (coiled-coil domain containing 170)
- ILDR2 (immunoglobulin like domain containing receptor 2)
- SEZ6L (seizure related 6 homolog like)
- FAM163A (family with sequence similarity 163 member A)
- PCDHA9 (protocadherin alpha 9)
- VIT (vitrin)
- PPP1R42 (protein phosphatase 1 regulatory subunit 42)
- REC114 (REC114 meiotic recombination protein)
- C6orf118 (chromosome 6 open reading frame 118)
- DCDC2B (doublecortin domain containing 2B)
- GTF2A1L (general transcription factor IIA subunit 1 like)
- FBXL22 (F-box and leucine rich repeat protein 22)
- RFFL (ring finger and FYVE like domain containing E3 ubiquitin protein ligase)
- LOC107985101 (uncharacterized LOC107985101)
- CCDC180 (coiled-coil domain containing 180)
- TMOD1 (tropomodulin 1)
- ZNF583 (zinc finger protein 583)
- KAT8 (lysine acetyltransferase 8)
- BNIP3 (BCL2 interacting protein 3)
- KREMEN2 (kringle containing transmembrane protein 2)
- PARD3B (par-3 family cell polarity regulator beta)
- SEZ6 (seizure related 6 homolog)
- TMA7 (translation machinery associated 7 homolog)
- ZNF483 (zinc finger protein 483)
- SGSM3 (small G protein signaling modulator 3)
- CNTNAP3 (contactin associated protein family member 3)
- SRGAP1 (SLIT-ROBO Rho GTPase activating protein 1)
- CD46 (CD46 molecule)
- ADI1 (acireductone dioxygenase 1)
- GPR160 (G protein-coupled receptor 160)
- PIK3C2A (phosphatidylinositol-4-phosphate 3-kinase catalytic subunit type 2 alpha)
- DDX11 (DEAD/H-box helicase 11)
- PYROXD2 (pyridine nucleotide-disulphide oxidoreductase domain 2)
- PROB1 (proline rich basic protein 1)
- CEP97 (centrosomal protein 97)
- FOXJ2 (forkhead box J2)
- ROBO3 (roundabout guidance receptor 3)
- STAT4 (signal transducer and activator of transcription 4)
- LYPLA1 (lysophospholipase 1)
- POLI (DNA polymerase iota)
- DNAJC19 (DnaJ heat shock protein family (Hsp40) member C19)
- PLD3 (phospholipase D family member 3)
- UBR1 (ubiquitin protein ligase E3 component n-recognin 1)
- ADD1 (adducin 1)
- DYNC2H1 (dynein cytoplasmic 2 heavy chain 1)
- JAK2 (Janus kinase 2)
- PDLIM1 (PDZ and LIM domain 1)
- RHOU (ras homolog family member U)
- ADAMTS10 (ADAM metallopeptidase with thrombospondin type 1 motif 10)
- HPDL (4-hydroxyphenylpyruvate dioxygenase like)
- LUC7L2 (LUC7 like 2, pre-mRNA splicing factor)
- PPIA (peptidylprolyl isomerase A)
- GPR108 (G protein-coupled receptor 108)
- KAT6B (lysine acetyltransferase 6B)
- EDC4 (enhancer of mRNA decapping 4)
- RHOC (ras homolog family member C)
- ADM2 (adrenomedullin 2)
- C19orf53 (chromosome 19 open reading frame 53)
- TXN (thioredoxin)
- DAP3 (death associated protein 3)
- GPHA2 (glycoprotein hormone subunit alpha 2)
- POLDIP3 (DNA polymerase delta interacting protein 3)
- ARHGAP26 (Rho GTPase activating protein 26)
- ALDH18A1 (aldehyde dehydrogenase 18 family member A1)
- EME1 (essential meiotic structure-specific endonuclease 1)
- SEC23B (SEC23 homolog B, COPII component)
- RORB (RAR related orphan receptor B)
- ATAD2 (ATPase family AAA domain containing 2)
- DHX9 (DExH-box helicase 9)
- MTERF3 (mitochondrial transcription termination factor 3)
- NSDHL (NAD(P) dependent 3-beta-hydroxysteroid dehydrogenase NSDHL)
- STAU2 (staufen double-stranded RNA binding protein 2)
- RPL36A (ribosomal protein L36a)
- RRS1 (regulator of ribosome synthesis 1)
- MSH6 (mutS homolog 6)
- TRAPPC6B (trafficking protein particle complex subunit 6B)
- GART (phosphoribosylglycinamide formyltransferase, phosphoribosylglycinamide synthetase, phosphoribosylaminoimidazole synthetase)
- C22orf23 (chromosome 22 open reading frame 23)
- LYPD3 (LY6/PLAUR domain containing 3)
- ARMC5 (armadillo repeat containing 5)
- PCDHA4 (protocadherin alpha 4)
- LIMCH1 (LIM and calponin homology domains 1)
- RERE (arginine-glutamic acid dipeptide repeats)
- FAM133B (family with sequence similarity 133 member B)
- FAT4 (FAT atypical cadherin 4)
- SLFN5 (schlafen family member 5)
- MORN3 (MORN repeat containing 3)
- MME (membrane metalloendopeptidase)
- GPR75-ASB3 (GPR75-ASB3 readthrough)
- UPP1 (uridine phosphorylase 1)
- ZNF878 (zinc finger protein 878)
- RRP15 (ribosomal RNA processing 15 homolog)
- COG8 (component of oligomeric golgi complex 8)
- SLC25A5 (solute carrier family 25 member 5)
- MRPL27 (mitochondrial ribosomal protein L27)
- TSPAN4 (tetraspanin 4)
- GPATCH2L (G-patch domain containing 2 like)
- SGSM1 (small G protein signaling modulator 1)
- TOMM22 (translocase of outer mitochondrial membrane 22)
- DEPDC1 (DEP domain containing 1)
